# CPC016 SKB 24H-BRD-K78633253-10.0

Organism: Homo sapiens
Source: Enrichr library LINCS L1000 Chem Pert
Set type: genes differentially expressed after treatment with a drug or compound
Resource: https://clue.io/

Up-regulated or higher (33):
DRAM1, ARSL, AOAH, BHMT2, NRG1, ADCY2, GABRR2, DDX19A, FBN1, CDH2, ABHD5, CLEC7A, BMP2K, GPATCH8, ARHGAP25, ACSL1, ATF4, CALM1, BAHCC1, CRB1, RAC2, ANXA11, ARHGAP32, GNA15, FDPS,
NPM1, ARID1A, ADCK2, AP3S2, NAXD, RECK, EIF5A, ATP2B1

Down-regulated or lower (67):
ADSL, ATP2C1, ATP6V0E1, BAG3, CD4, CDC16, CDK10, CXCR4, DTNA, EPOR, ETS1, FAM234B, FASTKD5, GMFB, HNRNPH2, HUS1, IL16, IMPG1, INF2, IQGAP1, KCNJ12, KCNK5, KIRREL1, L1CAM, LAMB4,
LOX, MIS18A, MPZL1, MVB12B, NPEPL1, NQO2, NRXN3, OPRM1, PCBD1, PEX11A, PHKA1, PLSCR2, PPP1R14B, PPP6R1, PRKX, PTMA, PTPN21, REEP4, RFPL2, RFX1, RPA1, RPAP1, RREB1, SERPINB13, SLC26A1,
SLC29A1, SLC3A2, SOX11, SPINK2, TANC2, TBX10, TCEAL4, TCP11L1, TFCP2, TIMM44, TJAP1, TMT1A, TP53BP2, USP15, WASF3, YME1L1, ZNF493
